Compound: vidarabine
Species: Homo sapiens
Database: DSigDB
Evidence: expression signature from Connectivity Map microarrays

Down in HL60 cells (3):
- CDC20 (cell division cycle 20)
- DLGAP5 (DLG associated protein 5)
- PLK1 (polo like kinase 1)

Up in HL60 cells (8):
IL1B, ZC3H7B, SIX3, PTGER3, ABO, NAG18, POLH, SSX1

Down in PC3 cells (17):
CENPE, H1-0, NDC80, BUB1, DEPDC1, GTSE1, PSRC1, DLGAP5, CENPA, HMMR, AURKA, KIF20A, PLK1, CCNB1, CDCA3, SLC35F6, TOP2A

Up in PC3 cells (2):
CCNE2, CDC6
